BRD-K69516039_-666_HEPG2_6.0_h_10.0_um
Homo sapiens, Harmonizome dataset LINCS L1000 CMAP Signatures of Differentially Expressed Genes for Small Molecules

Set type: small molecule perturbation
Association: gene-small molecule associations by differential expression of gene following small molecule perturbation
Measurement: gene expression by L1000 assay

Increased expression (54):
- 1060P11.3
- ABHD4 (abhydrolase domain containing 4, N-acyl phospholipase B)
- ARMCX3 (armadillo repeat containing X-linked 3)
- ASNS (asparagine synthetase (glutamine-hydrolyzing))
- BASP1 (brain abundant membrane attached signal protein 1)
- BCAT1 (branched chain amino acid transaminase 1)
- BET1 (Bet1 golgi vesicular membrane trafficking protein)
- BTG1 (BTG anti-proliferation factor 1)
- CCNG2 (cyclin G2)
- CCR7 (C-C motif chemokine receptor 7)
- CDK2AP2 (cyclin dependent kinase 2 associated protein 2)
- COL11A1 (collagen type XI alpha 1 chain)
- COLEC12 (collectin subfamily member 12)
- DDIT3 (DNA damage inducible transcript 3)
- DDIT4 (DNA damage inducible transcript 4)
- DNAJB9 (DnaJ heat shock protein family (Hsp40) member B9)
- EDEM1 (ER degradation enhancing alpha-mannosidase like protein 1)
- EFEMP1 (EGF-like fibulin extracellular matrix protein 1)
- FBN2 (fibrillin 2)
- FKBP11 (FKBP prolyl isomerase 11)
- FKBP14 (FKBP prolyl isomerase 14)
- GAA (alpha glucosidase)
- GARRE1 (granule associated Rac and RHOG effector 1)
- GUSBP3 (GUSB pseudogene 3)
- HERPUD1 (homocysteine inducible ER protein with ubiquitin like domain 1)
- HPGD (15-hydroxyprostaglandin dehydrogenase)
- IGFBP4 (insulin like growth factor binding protein 4)
- LTBP3 (latent transforming growth factor beta binding protein 3)
- MKNK2 (MAPK interacting serine/threonine kinase 2)
- MS4A1 (membrane spanning 4-domains A1)
- MYBPC1 (myosin binding protein C1)
- NUCB2 (nucleobindin 2)
- OXTR (oxytocin receptor)
- PDIA4 (protein disulfide isomerase family A member 4)
- PDLIM5 (PDZ and LIM domain 5)
- PLCB1 (phospholipase C beta 1)
- PPP3CA (protein phosphatase 3 catalytic subunit alpha)
- PRAME (PRAME nuclear receptor transcriptional regulator)
- PTX3 (pentraxin 3)
- QKI (QKI, KH domain containing RNA binding)
- RAD9A (RAD9 checkpoint clamp component A)
- RARRES1 (retinoic acid receptor responder 1)
- S100A10 (S100 calcium binding protein A10)
- SLC2A10 (solute carrier family 2 member 10)
- SLC7A1 (solute carrier family 7 member 1)
- SLC7A11 (solute carrier family 7 member 11)
- SLN (sarcolipin)
- SPINK1 (serine peptidase inhibitor Kazal type 1)
- SRRM2 (serine/arginine repetitive matrix 2)
- TCN1 (transcobalamin 1)
- TENM1 (teneurin transmembrane protein 1)
- TSPAN7 (tetraspanin 7)
- TTN (titin)
- ZFPM2 (zinc finger protein, FOG family member 2)

Decreased expression (29):
ANKRD10 APBB2 BMP2 BTBD3 CA2 CCN5 CD24 DNAJC6 DNM1L EIF5A EPCAM FXYD6 GRIA2 ITGB1BP1 LGALS3BP MAP7 PCDH9 PCSK1 PERP PRR7 PXMP2 RBP4 RNF167 RTN1 SELENOP
SFTPC SST TAX1BP3 TPD52
